Organism: Homo sapiens
Source: Harmonizome dataset LINCS L1000 CMAP Chemical Perturbation Consensus Signatures
Set type: small molecule perturbation
Association: gene-small molecule associations by differential expression of gene following small molecule perturbation
Measurement: gene expression by L1000 assay

Increased expression (1):
MICA

Decreased expression (2):
- EPHB2 (EPH receptor B2)
- KLHDC2 (kelch domain containing 2)

Gene list: benserazide
